Set: SPOP
Species: Homo sapiens
Database: Harmonizome dataset CM4AI KOLF21J CRISPRi Gene Perturbation Atlas
Description: speckle-type POZ protein. This gene encodes a protein that may modulate the transcriptional repression activities of death-associated protein 6 (DAXX), which interacts with histone deacetylase, core histones, and other histone-associated proteins. In mouse, the encoded protein binds to the putative leucine zipper domain of macroH2A1.2, a variant H2A histone that is enriched on inactivated X chromosomes. The BTB/POZ domain of this protein has been shown in other proteins to mediate transcriptional repression and to interact with components of histone deacetylase co-repressor complexes. Alternative splicing of this gene results in multiple transcript variants encoding the same protein. [provided by RefSeq, Jul 2008] (NCBI Entrez Gene Database, 8405)
Set type: gene perturbation
Association: gene-gene perturbation associations by differential expression of gene A following perturbation of gene B
Measurement: gene expression by RNA-seq

Increased expression (257):
TMEM229A, MUC6, GAL, ZNF462, TM4SF4, SSTR1, PGBDF, TCHH, IL5RA, OR10A2, SLC25A45, AADACL3, TRIM10, BSND, IGFL4, ATP13A4, OR2A25, TBX20, RAET1E, GPR75, UPK3B, SLC33A1, ARK2N, CHRND, WDR87,
COLEC10, PAX5, PLCH2, OLFM4, MUC20, ATOH7, PTGS1, ACY3, TNFSF9, PRR29, CBL, GPAT2, CYP4A22, SLC10A6, TPRX1, SPINK14, S100A5, GMNC, MUSK, SSTR3, GUCY2F, MGARP, MS4A18, TMEM217, SPP2,
UMODL1, OCSTAMP, NUDT18, DLL4, MS4A6A, GABRB2, FAM240A, SPACA9, TMEM271, COPS9, SEPTIN14, PSPN, CES4A, TMOD4, ALDOB, MT3, ROPN1B, COXFA4L2, DIPK2B, GARIN1A, ATP5MGL, DEFB109B, C1orf232, LOC124903372, GNG5B,
MCTS2, UBE2L5, CFAP107, TEX13C, TEX46, NFILZ, H1-8, ADGRG3, ADGRG7, ABCC11, CCR8, TCF23, INSRR, APOBEC4, PRKCB, FCER2, THPO, IRF5, IFIT2, PTPRQ, OAS1, FGFBP1, GDF6, FOXD4L5, TFF3,
PROX2, PAPOLB, ASB5, RDH8, SRPK2, MYEOV, C10orf53, SELL, GATA1, CSAG2, PCDHA3, TBC1D26, ARR3, S100Z, ANKRD65, SCML4, CAMK2B, CPA4, CDH10, POU2AF1, VWA7, TEX19, AQP8, FATE1, CST4,
GNG8, KCNC2, ERMN, PMP2, KIR3DL2, CLEC7A, KCNK4, MRLN, GRIN1, CLDN34, PPP1R14D, CHRNA6, GCGR, GSC2, OR2C1, KCNA4, WNT4, TEX26, SRD5A2, RIIAD1, RAD9B, CFI, MOS, NOBOX, GPR61,
SVOP, HK3, PTPN20, ITGB6, ITGB3, AMH, RIPK3, DLX2, NR5A1, IP6K3, ITGAD, ANKRD33, LPAR2, FOXG1, ROM1, TCN1, SPDYE2B, FUT6, ZPLD1, TGM6, TMPRSS12, GRAPL, MLC1, CYP2W1, GCM2,
PPP1R3A, PSEN1, ASCL5, C5orf47, HRG, NPR3, CD22, LPAR5, R3HDML, MAEL, POU3F2, PITX3, LKAAEAR1, SLITRK6, CEP72, CLCA4, KLC1, AMD1, MSC, SCN3B, KCNAB3, CCDC172, DSTN, BICRA, USP9X,
SSBP3, CPHXL2, GNAZ, NPIPB2, NOP14, PALM3, MT1F, SHISA5, SH3GLB2, KLF1, VPS26A, CEACAM20, RBIS, CABYR, DOCK4, TRPC1, MTAP, IRAK4, KRT10, ELP1, CLSPN, QSOX1, BCAS4, ZNF326, APELA,
KDR, COBLL1, UXS1, SRBD1, SEC31B, QRICH1, USO1, SLC16A7, TRAPPC13, KLF6, RAP2C, RHOA, BICD2, GDPGP1, RGS2, CCDC141, MRPL32, CREB3L4, TFB2M, B3GAT1, WDR62, CITED4, MRPS9, TMEM163, FGF4,
GPX8, EFNA2, HACL1, FOXB1, SGO1, TSLP, RCOR3

Decreased expression (101):
- LRRC55 (leucine rich repeat containing 55)
- HTR4 (5-hydroxytryptamine receptor 4)
- VWC2 (von Willebrand factor C domain containing 2)
- SLC25A41 (solute carrier family 25 member 41)
- CCDC121 (coiled-coil domain containing 121)
- C5AR2 (complement C5a receptor 2)
- CD177 (CD177 molecule)
- FOSB (FosB proto-oncogene, AP-1 transcription factor subunit)
- FAM240C (family with sequence similarity 240 member C)
- PCDHGB7 (protocadherin gamma subfamily B, 7)
- SMKR1 (small lysine rich protein 1)
- VCX3B (variable charge X-linked 3B)
- FRMPD1 (FERM and PDZ domain containing 1)
- ZNF571 (zinc finger protein 571)
- ZC3HAV1L (ZC3HAV1 like)
- RAB9B (RAB9B, member RAS oncogene family)
- FAM221B (family with sequence similarity 221 member B)
- RGL4 (ral guanine nucleotide dissociation stimulator like 4)
- SLCO1B1 (solute carrier organic anion transporter family member 1B1)
- BCAR1 (BCAR1 scaffold protein, Cas family member)
- GTPBP4 (GTP binding protein 4)
- TAS2R31 (taste 2 receptor member 31)
- OR2A7 (olfactory receptor family 2 subfamily A member 7)
- TMIE (transmembrane inner ear)
- SERTAD1 (SERTA domain containing 1)
- ISLR2 (immunoglobulin superfamily containing leucine rich repeat 2)
- C11orf96 (chromosome 11 open reading frame 96)
- CXCR2 (C-X-C motif chemokine receptor 2)
- ZNF843 (zinc finger protein 843)
- PLN (phospholamban)
- SIM1 (SIM bHLH transcription factor 1)
- C2orf72 (chromosome 2 open reading frame 72)
- ZNF846 (zinc finger protein 846)
- TM4SF18 (transmembrane 4 L six family member 18)
- MSR1 (macrophage scavenger receptor 1)
- SMIM26 (small integral membrane protein 26)
- PLCD4 (phospholipase C delta 4)
- SLC7A10 (solute carrier family 7 member 10)
- PPP2R2B (protein phosphatase 2 regulatory subunit Bbeta)
- MIEN1 (migration and invasion enhancer 1)
- ZBTB8B (zinc finger and BTB domain containing 8B)
- NPIPB8 (nuclear pore complex interacting protein family member B8)
- TMED3 (transmembrane p24 trafficking protein 3)
- NLRP14 (NLR family pyrin domain containing 14)
- TMEM204 (transmembrane protein 204)
- CDCA2 (cell division cycle associated 2)
- HCK (HCK proto-oncogene, Src family tyrosine kinase)
- CHMP4A (charged multivesicular body protein 4A)
- BLTP2 (bridge-like lipid transfer protein family member 2)
- GSDMB (gasdermin B)
- THSD7A (thrombospondin type 1 domain containing 7A)
- CCDC148 (coiled-coil domain containing 148)
- MTERF1 (mitochondrial transcription termination factor 1)
- DMRTA1 (DMRT like family A1)
- KIF2A (kinesin family member 2A)
- CFAP57 (cilia and flagella associated protein 57)
- AIFM3 (AIF family member 3)
- ZFPM1 (zinc finger protein, FOG family member 1)
- ASIC2 (acid sensing ion channel subunit 2)
- RNF182 (ring finger protein 182)
- GAS2 (growth arrest specific 2)
- LMTK2 (lemur tail kinase 2)
- ACYP1 (acylphosphatase 1)
- CHERP (calcium homeostasis endoplasmic reticulum protein)
- DDX5 (DEAD-box helicase 5)
- ABLIM1 (actin binding LIM protein 1)
- ZFHX2 (zinc finger homeobox 2)
- MTSS1 (MTSS I-BAR domain containing 1)
- VWCE (von Willebrand factor C and EGF domains)
- NAE1 (NEDD8 activating enzyme E1 subunit 1)
- PPP1R3E (protein phosphatase 1 regulatory subunit 3E)
- LRRC57 (leucine rich repeat containing 57)
- ST6GALNAC3 (ST6 N-acetylgalactosaminide alpha-2,6-sialyltransferase 3)
- RAB38 (RAB38, member RAS oncogene family)
- NDUFS1 (NADH:ubiquinone oxidoreductase core subunit S1)
- ZNF70 (zinc finger protein 70)
- TRIM17 (tripartite motif containing 17)
- CCDC184 (coiled-coil domain containing 184)
- MMP11 (matrix metallopeptidase 11)
- TIGD2 (tigger transposable element derived 2)
- KCNN1 (potassium calcium-activated channel subfamily N member 1)
- RIMS3 (regulating synaptic membrane exocytosis 3)
- DPY19L2 (dpy-19 like 2)
- PROSER3 (proline and serine rich 3)
- ATAD3A (ATPase family AAA domain containing 3A)
- RNF19B (ring finger protein 19B)
- SPOP (speckle type BTB/POZ protein)
- CD37 (CD37 molecule)
- RPS5 (ribosomal protein S5)
- RTL8C (retrotransposon Gag like 8C)
- XXYLT1 (xyloside xylosyltransferase 1)
- PHLPP1 (PH domain and leucine rich repeat protein phosphatase 1)
- GCC2 (GRIP and coiled-coil domain containing 2)
- SKIDA1 (SKI/DACH domain containing 1)
- SPATA6L (spermatogenesis associated 6 like)
- SLC9A9 (solute carrier family 9 member A9)
- PHTF2 (putative homeodomain transcription factor 2)
- GSTA4 (glutathione S-transferase alpha 4)
- PPP6C (protein phosphatase 6 catalytic subunit)
- ABCA1 (ATP binding cassette subfamily A member 1)
- ZNF221 (zinc finger protein 221)
